Gene list: CPC004 PC3 24H-teniposide-10.0
Species: Homo sapiens
Database: Enrichr library LINCS L1000 Chem Pert
Set type: genes differentially expressed after treatment with a drug or compound
Resource: https://clue.io/

Up-regulated or higher (98):
- ART1 (ADP-ribosyltransferase 1)
- ADH5 (alcohol dehydrogenase 5 (class III), chi polypeptide)
- APOE (apolipoprotein E)
- CAV2 (caveolin 2)
- CDK10 (cyclin dependent kinase 10)
- ABHD2 (abhydrolase domain containing 2, acylglycerol lipase)
- IPO9 (importin 9)
- ACAT2 (acetyl-CoA acetyltransferase 2)
- HAVCR1 (hepatitis A virus cellular receptor 1)
- PKLR (pyruvate kinase L/R)
- NR4A3 (nuclear receptor subfamily 4 group A member 3)
- NBR1 (NBR1 autophagy cargo receptor)
- ATP1A1 (ATPase Na+/K+ transporting subunit alpha 1)
- CMAS (cytidine monophosphate N-acetylneuraminic acid synthetase)
- MTMR7 (myotubularin related protein 7)
- PLSCR2 (phospholipid scramblase 2)
- HUS1 (HUS1 checkpoint clamp component)
- C5 (complement C5)
- CFLAR (CASP8 and FADD like apoptosis regulator)
- EN1 (engrailed homeobox 1)
- NR3C1 (nuclear receptor subfamily 3 group C member 1)
- FOXM1 (forkhead box M1)
- TBC1D1 (TBC1 domain family member 1)
- NOP14-AS1 (NOP14 antisense RNA 1)
- ALOX5AP (arachidonate 5-lipoxygenase activating protein)
- BRS3 (bombesin receptor subtype 3)
- IFT122 (intraflagellar transport 122)
- CDC14B (cell division cycle 14B)
- HOXA11 (homeobox A11)
- CTSL (cathepsin L)
- AHNAK (AHNAK nucleoprotein)
- GTF2H2B (general transcription factor IIH subunit 2B (pseudogene))
- PMEPA1 (prostate transmembrane protein, androgen induced 1)
- NABP1 (nucleic acid binding protein 1)
- AKR1C3 (aldo-keto reductase family 1 member C3)
- EMC7 (ER membrane protein complex subunit 7)
- HNF4G (hepatocyte nuclear factor 4 gamma)
- NOS3 (nitric oxide synthase 3)
- PHKB (phosphorylase kinase regulatory subunit beta)
- TAF1A (TATA-box binding protein associated factor, RNA polymerase I subunit A)
- RGS5 (regulator of G protein signaling 5)
- ECEL1 (endothelin converting enzyme like 1)
- GOLGA2 (golgin A2)
- EDEM3 (ER degradation enhancing alpha-mannosidase like protein 3)
- NFIB (nuclear factor I B)
- SPACA9 (sperm acrosome associated 9)
- ALDH1L1 (aldehyde dehydrogenase 1 family member L1)
- EI24 (EI24 autophagy associated transmembrane protein)
- GABRB3 (gamma-aminobutyric acid type A receptor subunit beta3)
- KRT5 (keratin 5)
- UBQLN2 (ubiquilin 2)
- GRIK1 (glutamate ionotropic receptor kainate type subunit 1)
- GPR107 (G protein-coupled receptor 107)
- ZWINT (ZW10 interacting kinetochore protein)
- PKP3 (plakophilin 3)
- JPT2 (Jupiter microtubule associated homolog 2)
- PBX1 (PBX homeobox 1)
- DYRK2 (dual specificity tyrosine phosphorylation regulated kinase 2)
- CCND2 (cyclin D2)
- WWC2 (WW and C2 domain containing 2)
- EPOR (erythropoietin receptor)
- TAX1BP1 (Tax1 binding protein 1)
- SLC29A1 (solute carrier family 29 member 1 (Augustine blood group))
- ENPP1 (ectonucleotide pyrophosphatase/phosphodiesterase 1)
- CDC40 (cell division cycle 40)
- TCP10L3 (t-complex 10 like 3 (pseudogene))
- MEIS3P1 (Meis homeobox 3 pseudogene 1)
- GAPDH (glyceraldehyde-3-phosphate dehydrogenase)
- ZWILCH (zwilch kinetochore protein)
- RASA1 (RAS p21 protein activator 1)
- WNT7A (Wnt family member 7A)
- CPD (carboxypeptidase D)
- DDX31 (DEAD-box helicase 31)
- EDA2R (ectodysplasin A2 receptor)
- CAV3 (caveolin 3)
- RFPL2 (ret finger protein like 2)
- KHSRP (KH-type splicing regulatory protein)
- LDAH (lipid droplet associated hydrolase)
- UBE2C (ubiquitin conjugating enzyme E2 C)
- ENTREP3 (endosomal transmembrane epsin interactor 3)
- BTF3P11 (basic transcription factor 3 pseudogene 11)
- ASRGL1 (asparaginase and isoaspartyl peptidase 1)
- CCL25 (C-C motif chemokine ligand 25)
- MYCBP2 (MYC binding protein 2)
- RAD50 (RAD50 double strand break repair protein)
- WSB2 (WD repeat and SOCS box containing 2)
- SLC27A3 (solute carrier family 27 member 3)
- GDI2 (GDP dissociation inhibitor 2)
- CACNA1D (calcium voltage-gated channel subunit alpha1 D)
- RABL6 (RAB, member RAS oncogene family like 6)
- CEP76 (centrosomal protein 76)
- BZW1 (basic leucine zipper and W2 domains 1)
- ETF1 (eukaryotic translation termination factor 1)
- TM4SF1 (transmembrane 4 L six family member 1)
- ARHGAP35 (Rho GTPase activating protein 35)
- ARID1A (AT-rich interaction domain 1A)
- ATXN2L (ataxin 2 like)
- AP2S1 (adaptor related protein complex 2 subunit sigma 1)

Down-regulated or lower (84):
CPNE6, NUP133, CPOX, ZNF84, BHLHE40, EGR1, CREBBP, ZNF839, CHD4, TENT4A, ABI2, NRAS, ZNHIT6, DHRS2, CENPE, HSPB1, ZYX, CTSE, COX11, TMCO1, BLCAP, EDN1, ZP2, CHRNG, CSH1,
ARHGAP35, ACAA2, ZNRF4, ZNHIT3, ILK, CLINT1, COL1A1, SLC5A6, ZNHIT2, FBLN1, ZNF783, ZNF79, CD68, FERMT2, ZNF93, ADAM17, ADAM28, CXCR1, APC2, C2, AMZ2, FZD1, GRN, LINC01565, ZSCAN16,
GPR161, AMT, CYP1A1, GATA2, POLR1HASP, ALG12, CUL9, CEP97, ARFIP2, EID1, DAXX, TRIM2, NUP62, HLA-DMA, ZPBP, CROCCP3, BUB1, CACNB1, CELA2B, COPZ1, ZNF787, ZNHIT1, ATP8A1, ZSCAN12, RUVBL1,
FTSJ1, HCN2, ZRSR2, ETFB, FDFT1, ADK, APOBEC3A, ARHGAP1, ZZEF1
